Organism: Mus musculus
Source: Enrichr library Gene Perturbations from GEO
Set type: genes differentially expressed after knockdown, knockout, mutation or overexpression of the named gene
Resource: http://www.ncbi.nlm.nih.gov/geo/

Up-regulated or higher (250):
Mir124a-1hg, Sbk1, Neurod6, Tmprss6, AY761184, B3galt2, Amph, Hsp90b1, GM19974, Met, AI043046, 4930533B01Rik, B930068K11Rik, Insig1, C920006O11Rik, Npas4, 6330415B21Rik, D9Ertd292e, Kcnt2, GM11237, Fitm1, Cd72, Kcnq5, Pink1, Cat,
Synpr, Gpr34, Necab1, Mex3b, 2900005I04Rik, 5830443J22Rik, D530037H12Rik, Zfp760, Tff1, Sult2b1, Cdc42ep2, AU019157, Plppr4, Zzz3, LOC100504952, Gsto1, Nwd1, Grik3, Fam25a, Spaca4, Mvd, Adamtsl2, Nrgn, Lce3b, Rbm45,
Rai2, Hmgn2-ps1, Syt16, Ncapg2, Bhlhe22, Dctd, Glrx3, E130002L11Rik, Dync1i1, B230214O09Rik, Pcsk4, Ssbp2, 2610021A01Rik, Hmgb1l, Tcl1b3, 9530059O14Rik, Slc16a7, Zfp33b, C030007I01Rik, Pde10a, Slc30a3, Nxt2, Sqle, Zfp386, Gucy1b1,
Islr2, Crh, G530011O06Rik, F7, Gm3150, Ndp, Camk2n1, Sema7a, Dppa5a, Tra2a, 6430706D22Rik, Cdh11, Alpi, Dubr, Klhl4, Cep170, Ppp1cb, D030056L22Rik, A830018L16Rik, Wsb1, Mkx, Hspa5, 6720427H10Rik, Zfp758, Zfp931,
5430440L12Rik, Smim13, Arhgap33, Rnd1, Idi1, Yipf7, Zbtb18, Brwd3, Zfyve28, G730007D18Rik, Hmgcs1, 1700016D18Rik, D11Ertd80e, Frmd3, Zfp994, AA986695, Lrrc58, Smim15, Lhb, Lgalsl, Dner, Tmem89, Ddn, Rian, 4930568G15Rik,
Tuba3a, Abhd14a, Commd3, Fn3krp, Rsl1, Rnpep, Bcl6, Bcas2, Gm14288, Acsl4, Zfp326, 1500015A07Rik, Bicra, Msmo1, Fbxo11, Tbr1, Actr6, Nr4a1, Pla2g4e, Elfn1, 2900054C01Rik, Plekhb2, Klhl2, GM19420, Wipf3,
Kdm2b, Abca7, Caap1, Vmn1r44, GM20253, Gm8203, Ppfia2, 0710001D07Rik, 8430408J09Rik, Usp33, Zfta, Tmem87a, Bfsp1, Gm14419, Glo1, Gm6788, Akr1e1, Lix1l, Taf9-ps, Idh1, Zfp52, Fut9, Fam111a, H2ac25, Reps2,
Itgb8, Zfp708, Slc38a5, Zfp146, D5Buc30e, Uap1, Jpt2, Apln, Nsg2, Tmem123, Wasf1, Ube2e1, Stk32c, Lep, Dlx1as, Gm19579, Klhl7, Inhbc, Paip1, Srsf12, 1500004A13Rik, Strip2, Cd40lg, Kctd4, Rps6ka5,
Igfals, Egr3, Xbp1, Tes, Fam131b, Hnrnph2, Klhdc1, A330009N23Rik, 1700128E19Rik, Prkar2b, Ywhaz, Mup5, Gdf2, Stard4, Sh3yl1, Egr1, Atp7a, Ppp1r3e, Gm9779, Irgc, Zbtb40, 9130024F11Rik, Gpihbp1, Slc25a31, Lsm11,
Tvp23b, Ccn3, Cuedc1, Cacnb4, Tmeff1, A330008L17Rik, 8030445P17Rik, Cd6, Mettl15, Rell1, Fos, LOC100505027, B430319H21Rik, 4930542N06Rik, Mtmr7, Fam241a, Ppp1r18, Srsf10, H2az1, Prdm8, Glrb, Pop4, 6330418B08Rik, Cenpc1, Zfp874a

Down-regulated or lower (349):
1200015M12Rik, 1500004F05Rik, 2010320M18Rik, 2210008F06Rik, 2610307P16Rik, 2810013P06Rik, 2810408M09RIK, 2810455D13Rik, 2900097C17RIK, 3110070M22Rik, 3930401B19Rik, 4432414F05Rik, 4833420G17Rik, 4930526I15Rik, 4930570G19Rik, 5830408B19Rik, 6430590A07Rik, 9230108I15Rik, 9430015G10Rik, 9430098F02Rik, A130033P14, A330084C13Rik, Abcb10, Abcb1a, Abcc4,
Abcc9, Abitram, Afg2b, Agt, Ahsp, AI449212, AI503301, AI506816, AI597479, AI662501, AI956758, Akap8, Aldh1a7, Amy1, Ankdd1b, Ankrd34b, Apbb3, Hap1, Apod, Aqp1, Asb4, Asb5, Atg10, Atm, Avp,
AW551984, B230354K17Rik, BC038331, Bckdha, Bmp6, Borcs7, Brca2, C1qa, C79468, Ca14, Calb2, Calml4, Casp7, Cbln2, Cbr4, Ccl19, Ccl21a, Ccl27al, Ccl27b, Ccl28, Cd163, Cd68, Cdk5rap1, Cdkn1a, Celsr1,
Cenph, Cfap126, Cfap54, Chd1l, Chrac1, Cirbp, Clic6, Clk4, Cln5, Clybl, Cnmd, Col6a3, Commd6, Cox6b2, Cpa3, Cptp, Cradd, Creg2, Crlf2, Ctla2a, Ctse, Cyp4f16, D130023J23RIK, D19Ertd409e, D230040A04Rik,
D630038D15Rik, Dach2, Dcxr, Denr, Dis3l, Dnah6, Dnah7b, Dpm1, Drc8, Duxbl1, Dynlrb2, E430024C06RIK, Ecel1, Enpep, Ercc3, F13a1, F630007L15Rik, Fam107a, Fbxl12, Fgd5, Fhit, Fign, Flywch2, Folh1, Folr1,
Foxa1, Foxc1, Fxyd1, Gal, Gas5, Gatc, Gbx2, Ghdc, Gk5, Gm10501, Gm10762, Gm11266, Gm11772, Gm14326, Gm19345, Gm1976, GM19970, GM20245, Gm20735, Gm2192, Gm3892, Gm3893, Gm4983, Gm4988, Gm5617,
Gm9757, Gm9983, Gnb1, Gpc3, Gpn2, Gpr151, Gpx3, Gsta4, Gstm2, Gusb, H19, H2-T13, H2bc21, Haus2, Haus3, Haus4, Haus7, Hba-a2, Helq, Hlcs, Hoatz, Hspb6, Id4, Ifih1, Impact,
Ino80c, Iqank1, Isl1, Itga7, Itih3, Itih5, Kcne2, Kcne5, Kcnj13, Kctd12b, Kitl, Klf15, Klhdc4, Klhl42, Krt18, Lama1, Lamc3, Lhx1os, Lhx8, Lhx9, Liat1, Lipo1, LOC100503611, LOC100505088, LOC552873,
Lrig2, Lrrc23, Lrrcc1, Lsg1, Lyplal1, Mab21l1, Ebf3, Mbip, Mdga1, Mdrl, Mid1, Mir17hg, Miso1, Mlh1, Mt2, Mthfd2, Mthfsl, Mydgf, Myh7, Neat1, Net1, Nhlh2, Nhlrc3, Nova1, Npl,
Nudt17, Olfml1, Olfml3, Mia, Otub1, Otx2, Ovca2, Ovgp1, Pcdhb21, Pcdhb22, Pcdhb9, Pdgfrl, Pdzph1, Pelo, Pgap3, Phka1, Pigl, Pik3ip1, Pipox, Pisd, Pld6, Pmch, Pogk, Ppcs, Prkab1,
Prorsd1, Prox1, Prox1os, Prr32, Pygo1, Rad1, Rcan2, Rcc1, Ren1, Reno1, Resp18, Rfc3, Rgp1, Ring1, Riok3, Rnf6, Rpp25, Rps6, Rrp8, S100a8, S100a9, Sft2d3, Shox2, Slc15a2, Slc20a2,
Slc35a1, Slc35b3, Slc6a20a, Slc7a3, Slitrk6, Spa17, Spag7, Spata31f1b, Speer5-ps1, Spint2, Spring1, Srgn, Stag3, Sult1a1, Sycp3, Syt13, Sytl2, Taf15, Tal1, Tcf7l2, Tdp2, Tekt1, Tekt2, Tfap2d, Thbs3,
Thoc3, Tie1, Tinf2, Tlr1, Tmem11, Tmem117, Tmem175, Tmem254, Tmem267, Tmem269, Tmem39b, Trappc5, Trf, Trmt6, Trpt1, Tsacc, Txnip, Uaca, Ufsp1, Uggt2, Ugt1a10, Vma22, Vwf, Wdr83os, Wipf1,
Xkr6, Rad51, Zbtb8b, Zc3h4, Zdhhc24, Zdhhc4, Zfhx3, Zfhx4, Zfp1, Zfp408, Zfp423, Zfp521, Zfp600, Zfp605, Zfp811, Zfp949, Zfp979, Zfp982, Zic1, Zic3, Zic4, Zic5, Zkscan16, Zkscan4

Set: Ndel1 KD mouse GSE35366 sample 1620
Study: GSE35366
